Gene set: 17beta-estradiol_human_MCF-7 cells_GSE11791_ligand:153
Species: Homo sapiens
Database: Enrichr library Ligand Perturbations from GEO
Study: GSE11791
Set type: genes differentially expressed after treatment with a ligand
Resource: http://www.ncbi.nlm.nih.gov/geo/

Up-regulated or higher (349):
AARS1, ABAT, ABCE1, ABCG2, ADIPOR2, AGR2, AGR3, AHSA1, AIMP2, ALG8, AMD1, AMIGO2, APEX1, ARF4, ARMCX3, ARMCX6, ASB13, ATF4, ATP6V0E1, B3GALNT1, BAG1, BLVRB, BOD1, BOLA2, BUB3,
BZW1, BZW2, C1QBP, C6orf62, CA12, CACYBP, CAND1, CBX3, CCDC47, CCND1, CCT2, CCT3, CCT4, CCT5, CCT6A, CCT7, CCT8, CDH1, CDIPT, CDK4, CDV3, CEBPZ, CHCHD1, CNBP, COL12A1,
COPS5, COX6C, CRNDE, CTR9, CYCS, DCAF13, DCPH1, DCTPP1, DDX21, DDX5, DHCR7, DHRS2, DKC1, DNAJA1, DNAJC12, DPM1, DYNLL1, DYNLT3, E2F6, EBAG9, EBPL, EEF1B2, EGR3, EIF1AX, EIF2A,
EIF2S1, EIF3M, EIF4A1, EIF4A2, EIF6, ELF1, ELOVL2, EMG1, ENOPH1, EPCAM, ETF1, EZR, FDFT1, FEN1, FHL2, FKBP4, FOS, FREM2, FYTTD1, FZD7, GCH1, GCSHP5, GDI2, GEM, GLA,
GNL3, GRHL2, GTF2H2, GTF3A, GTF3C6, GTPBP4, H2AZ1, H2BC12, HAUS1, HIF1A, HIGD1A, HMGCR, HNRNPA1P10, HNRNPAB, HNRNPDL, HNRNPH1, HNRNPK, HSP90AA1, HSP90AB1, HSP90B1, HSPA13, HSPA1A, HSPA4, HSPA5, HSPA8,
HSPA9, HSPB8, HSPD1, HSPE1, HSPH1, IARS1, IDI1, IER3, IGFBP4, ILF2, IMP4, INHBB, IRX3, ISOC1, JAK1, KARS1, KLF10, KPNA2, KRT19, LAPTM4B, LDHA, LOC100288985, LXN, LYSMD2, MARS1,
MAT2A, MCM2, MCM3, MCM6, MORF4, MREG, MRFAP1, MRPL14, MRPL15, MRPL16, MRPL18, MRPL3, MRPL32, MRPL36, MRPS23, MSMO1, MTHFD1, MTHFD2, MYB, MYC, MYL12A, MYOF, NAA50, NAE1, NCBP2,
NDUFA1, NEDD8, NHERF1, NHP2, NIFK, NIP7, NMD3, NME1, NOL11, NOLC1, NOP16, NOP56, NOP58, NPM1, NPTN, NPY1R, NRIP1, NUCLEOLIN, NUP35, NXT1, OSTC, OTUD6B, PAICS, PARD6B, PCNA,
PDIA6, PDZK1, PGR, PGRMC1, PIK3R1, PKIB, PLOD2, PNP, PNPT1, POLE3, POP5, PPIB, PPIF, PPM1K, PRDX1, PRDX4, PRMT6, PSMA4, PSMA6, PSMD10, PSMG1, PTGES, PTGES3, PTMAP5, PTP4A1,
PTP4A2, PTRH2, PUS7, RAB1A, RAB31, RAD23B, RAN, RAP1B, RAP2C, RARS1, RBBP8, RBM24, RHOBTB3, RNFT1, RNPS1, RPF2, RPL18AP3, RPL22L1, RPL24, RPL26, RPL27, RPL35, RPL36AL, RPL6, RPL8,
RPL9, RPS14P3, RPS25, RPS26, RPS6KB1, RPS8, RRS1, RSL24D1, RTN4, SBDS, SEC23B, SEC61A1, SEH1L, SELENOT, SEMA3C, SERBP1, SERP1, SETP4, SF3B5, SFXN2, SIAH2, SLC19A2, SLC22A5, SLC25A24, SLC38A2,
SLC39A6, SLC3A2, SLC6A14, SLC7A5, SLIRP, SMIM15, SNHG1, SNHG16, SNRPD1, SNRPD3, SNX5, SPTSSA, SQLE, SRP19, SRP9, SRPRB, SRSF1, SRSF10, SRSF2, SRSF7, SSB, SSR3, STARD10, STC1, STC2,
STIP1, STK26, SUCO, SYNCRIP, SYPL1, SYTL5, TCERG1, TFAP2C, TFF1, TFRC, TIPARP, TMED2, TMED8, TMEM135, TMEM138, TMEM64, TMSB4X, TMX1, TOB1, TOMM20, TOMM5, TPBG, TPD52L1, TRA2B, TRMT10C,
TSKU, TSPAN13, TUBA1A, TUBA1B, TUBB, UBE2T, UCK2, UGCG, UGDH, UHRF1, UNG, USP10, WDR12, WDR3, XBP1, XPOT, YBX1, YWHAG, YWHAZ, ZNF146, ZNF367, ZNF706, ZNG1A, ZNG1F

Down-regulated or lower (251):
ABCC5, ABCG1, ACTB, ADI1, AKT1, ALDOA, ANXA6, AP2S1, APOD, ARL6IP1, ATOSA, ATP5F1C, ATP5MJ, ATP6AP1, ATP6V1E1, ATP9A, BAK1, BCAS3, BHLHE40, BIK, BRD2, BTG1, CAMK2N1, CAPNS1, CBX6,
CCNG1, CCNG2, CCNI, CD24, CD55, CDC25B, CDH3, CDKN1A, CERS2, CFL1, CIART, CKMT1A, CLIC1, COMT, COX5B, COX6A1, COX6B1, CREB3L4, CSRP1, CSTB, CTDSP2, CTSA, CTSH, CUTA, CXCR4,
CYTOR, DBI, DCAF6, DDIT4, DDR1, DRAM1, DUSP1, EEF1G, EEF2, EEIG2, EFHD1, EFNA1, EGR1, EIF2AK1, EIF3CL, EIF3H, EIF4A3, EIF4B, EPB41L5, ERBB3, ERP29, ETFA, FAM107B, FBP1, FTH1,
GABARAP, GABARAPL2, GALNT6, GAPDH, GATA3, GNAS, GNB2, GNG10, GNG5, GOLPH3, GPI, GPR160, GRN, GSE1, GSTM3, GTF2IP1, GYG1, H2BC21, H2BC8, H3P6, HDAC1, HDGF, HES1, HIGD2A, HILPDA,
HLTF, HMGB1, HMGN2, HSPB1, HUWE1, ID1, ID2, ID3, IDH2, IER2, IER5, IFITM2, IFITM3, IGFBP2, IL1R1, IP6K2, IRF2BPL, JUP, KDM5B, KITLG, KLHDC2, KYNU, LDOC1, LGALS8, LITAF,
LRATD2, MB, MCCC1, METRNL, MKNK2, MT-ATP6, MT-CO1, MT-CO2, MT-ND2, MT1HL1, MT1X, MT2A, MTCH1, MYO1B, MYO5C, NBEA, NCOA3, NDUFB10, NDUFC1, NFKBIA, NHSL3, NINJ1, NOP53, NPDC1, NPNT,
NRBP1, PABPC1, PABPC3, PAN3, PEBP1, PIAS3, PIGP, PIK3R3, PKD1P1, PKM, PLEKHF2, PLK2, PMEPA1, PMP22, PNRC1, POLR2J, PPDPF, PPIA, PPL, PPT1, PSME1, PTPRK, QARS, RAB13, RAB27B,
RAB5A, RAB5B, RAB9A, RASA1, RASD1, REEP5, RELL1, RPL12, RPL13A, RPL19, RPL21, RPL22, RPL23A, RPL30, RPL32, RPL34, RPL36A, RPL37A, RPL41, RPL7A, RPLP0, RPLP1, RPN2, RPS11, RPS15,
RPS17, RPS18, RPS19, RPS3, RPS4X, RTL8C, RXRA, S100A10, S100A13, S100A16, S1PR3, SDC4, SDHAP1, SELENBP1, SEMA4C, SERINC3, SGCG, SH3BP4, SLC25A6, SLC35A1, SPDEF, SPPL2A, SRP14, SRSF5, SRSF9,
STK3, STRA13, SYTL2, TACSTD2, TAX1BP3, TMBIM4, TMEM150C, TMEM45B, TMSB10, TNFRSF12A, TP53INP1, TPT1, TRIM37, TSC22D1, TSC22D3, TUFT1, TXNIP, UBA1, UBA52, UBB, UQCRH, VAMP8, WSB2, YPEL5, ZDHHC7,
ZNF217
